CD24 KD human GSE15102 sample 2842
Homo sapiens, Enrichr library Gene Perturbations from GEO

Study: GSE15102
Set type: genes differentially expressed after knockdown, knockout, mutation or overexpression of the named gene
Resource: http://www.ncbi.nlm.nih.gov/geo/

Up-regulated or higher (327):
AATF, ACP6, ACY1, ADSL, AHCY, AHSA1, AIP, AKAP12, AKR1A1, ANXA11, ANXA2, ANXA2P2, ANXA5, AP2M1, AP2S1, APEH, APEX1, APOBEC3B, ARMCX6, ASNS, ATF4, ATG101, ATIC, ATP1B3, ATP5F1B,
ATP5MC3, ATP5MG, ATP5MJ, ATP6V0B, ATP6V0D1, ATP6V1F, ATRAID, AUP1, BANF1, BSG, C19orf53, C1QBP, CAPNS1, CCT3, CCT7, CD63, CDC20, CDIPT, CDK4, CERS2, CHCHD2, CIB1, CKS1B, COMT, COPE,
COX5A, COX5B, COX6A1, COX7A2, COX7A2L, CUEDC2, DAP3, DDB1, DDX39A, DGCR6L, DHCR24, DLST, DPF2, DRAP1, ECHS1, ECI1, EDF1, EEF1A2, EEF1B2, EEF2, EIF1, EIF2B2, EIF3CL, EIF3D, EIF3F,
EIF3G, EIF3L, EIF4A1, EIF5A, EIF6, ELOVL1, ELP5, EMC6, ENO1, ERCC1, ETFB, FAU, FBL, FDPS, FHL2, FIBP, FLNB, GABARAP, GDF15, GLRX5, GPRC5A, GPX1, GPX2, GSN, GSTO1,
GSTP1, H1-0, H2AC19, H2BC12, HAX1, HIGD2A, HINT1, HSD17B10, HSD17B2, HSPB1, HYOU1, ID1, IDH2, IER2, IFRD2, IGFBP6, ILF2, IMP3, IMPDH2, ITGAE, JPT1, JTB, KLK6, KPNA2, KRT19,
KRT20, KRT8, LASP1, LMNA, LOC100505584, LSM4, LSM7, MALL, MANF, MCM2, MIF, MKNK2, MLPH, MPDU1, MRPL49, MRPL57, MRPS15, MRPS2, MRPS27, MT1E, MT1HL1, MT1X, MT2A, MTX1, MYL6,
MYL6B, NANS, NDUFA1, NDUFA13, NDUFA9, NDUFB1, NDUFB11, NDUFB8, NDUFS2, NDUFS3, NDUFS5, NDUFS6, NDUFS8, NDUFV1, NGRN, NHP2, NIPSNAP1, NME1, NME1-NME2, NOP10, NOP53, NTHL1, NXN, OAZ1, ODC1,
PABPC4, PAFAH1B3, PDLIM1, PFDN5, PFN1, PGAM1, PGD, PGLS, PGM1, PHB1, PHC2, PHGDH, PHLDA2, PI4KAP1, PITPNC1, PLK2, PLPP2, PLSCR3, PMF1, PMPCA, POLR1D, POLR2G, POLR2H, POLR2L, POP5,
PPIB, PPIF, PPP1CA, PPT1, PRDX2, PRMT1, PRMT5, PRPF8, PRSS2, PRSS23, PRSS3, PRSS3P2, PSMB3, PSMB4, PSMB5, PSMB6, PSMB7, PSMC3, PSMD2, PSMD4, PUF60, QARS, QDPR, RABAC1, RAN,
RANBP1, RBM4, RGCC, RHOA, RHOB, RHOC, RPL12, RPL13, RPL14, RPL15, RPL18AP3, RPL29, RPL3, RPL32, RPL36, RPL4, RPL7A, RPLP0, RPP25, RPS14P3, RPS26, RPS29, RPS4X, RPS8, RPS9,
RPSA, RUVBL2, S100A11, S100A6, SAC3D1, SAP18, SARS1, SDHC, SEC13, SEC31B, SERPINA1, SF3B4, SF3B5, SLC1A5, SLC25A1, SLC25A3, SLC25A5, SMAGP, SNRPB, SORL1, SPRR1A, SPRR1B, SRI, SRP14, SRPRB,
SSR2, SSR4, STOML2, TAX1BP3, TESC, TGFBI, TIMM8B, TIMP1, TK1, TKT, TMA7, TMEM258, TNFRSF12A, TOMM7, TPI1, TPPP3, TRAP1, TRAPPC3, TRIB1, TRIB3, TRMT112, TSC22D1, TSPAN1, TST, TUBA1A,
TUFT1, U2AF1, UBA1, UBA52, UBE2S, UBL5, UFC1, UFD1, UQCR10, UQCR11, UQCRC1, UQCRFS1, UQCRH, UQCRQ, USP11, UXT, VDAC2, VIPR1, VPS51, VPS72, WARS1, WDR18, WDR83OS, WLS, YARS1,
YIF1A, ZNF232

Down-regulated or lower (273):
ABCE1, ACTB, ACTR2, ACTR3, ADAR, ADD3, ADRM1, AGR2, AKR1B10, AKR1C3, ALDH1A1, ALDOA, ANXA1, ANXA10, ANXA4, AQP3, ARL6IP1, ARPC5, ASAP2, ATP1B1, ATP5F1C, ATP5F1E, ATP5PB, B2M, BZW2,
C11orf58, C6orf62, CALM2, CANX, CAPRIN1, CAPZA1, CBX3, CCNC, CCNG1, CCNI, CCT6A, CD164, CD24, CD46, CD9, CDH1, CFL1, CLIC1, CLTC, CMPK1, COPB1, COX6C, CPNE3, CSDE1, CSE1L,
CTSA, CYCS, DBI, DDAH1, DEK, DHX15, DNAJA1, DPM1, DSTN, EEF1A1, EEF1A1P9, EFR3A, EIF2S2, EIF3E, EIF3H, EIF4A2, EIF4G2, EML4, EPCAM, ERMP1, ETS2, FTH1, FTH1P5, FTL, GABRP,
GAPDH, GCSHP5, GDE1, GDI2, GGCT, GLO1, GTF2IP1, H2AZ1, H3P6, HDAC2, HLA-A, HLA-B, HLA-C, HLA-G, HMGA1, HMGB1, HMGB2, HMGN1, HMGN2, HMGN3, HNRNPA1P10, HNRNPA2B1, HNRNPK, HNRNPR, HSBP1,
HSD17B12, HSP90AA1, HSP90AB1, HSP90B1, HSPA1A, HSPA1B, HSPA8, HSPD1, HSPE1, HSPH1, IARS1, IFI27, IFITM2, IFITM3, IPO7, ISG15, ITGA6, ITPRID2, KDELR2, KLK10, KLK11, KRT18, LAP3, LBR, LCN2,
LDHA, LDHB, LGALS3BP, LGALS4, LIMA1, LYPLA1, LYZ, MAGEA12, MAGEA3, MAGEA6, MATR3, MEST, MIR1244-3, MMADHC, MORF4L1, MORF4L2, MRPL13, MRPL3, MYL12B, NAA50, NACA, NARS1, NIPA2, NNMT, NOX1,
NPM1, NPTN, NQO1, NUCLEOLIN, OLA1, PABPC1, PABPC3, PCNA, PCNP, PDCD10, PDIA3, PGRMC1, PLAAT3, PLOD3, PLSCR1, PNRC2, POMP, PPA1, PPDPF, PPP1CC, PROM1, PSMA1, PSMA3, PSMD14, PTGES3,
PTK2, PTMA, PTMAP5, PTP4A2, PTPRO, PYGB, RAB1A, RAB5IF, RAC1, RAD21, RBM39, RBM47, RGS2, RHEB, RLIM, RNASET2, RPL13AP6, RPL17, RPL22, RPL23A, RPL27A, RPL30, RPL31, RPL34, RPL39,
RPL41, RPL6, RPL7, RPL9, RPLP1, RPN2, RPS11, RPS18, RPS19, RPS20, RPS21, RPS3, RPS3A, RRM2, RSL24D1, RTN4, RTRAF, S100A10, S100A4, SCP2, SDCBP, SEM1, SEPTIN2, SERBP1, SERPINB1,
SH3YL1, SLC2A4RG, SNX3, SORD, SPINT2, SRP9, SRSF2, SRSF3, STAU1, SUB1, SUMO2, SUZ12, SYPL1, TALDO1, TCEA1, TFDP1, TFRC, TM4SF4, TM9SF2, TMED2, TMEM123, TMEM126B, TMEM230, TMSB4X, TOMM20,
TPT1, TRAM1, TRMT5, TSPAN13, TSPAN8, TXNIP, TXNL1, TXNRD1, UBA2, UBE2D3, UCHL3, UGT1A10, UGT1A4, UGT1A8, UQCRB, USP14, VAPA, VBP1, VPS26A, VPS35, XPO1, YWHAB, YWHAZ
